Set: CPC006 CL34 6H-ag14361-25.0
Species: Homo sapiens
Database: Enrichr library LINCS L1000 Chem Pert
Set type: genes differentially expressed after treatment with a drug or compound
Resource: https://clue.io/

Up-regulated or higher (92):
ADCK2 ADGRE5 AGER AGRN AMDHD2 AP3B1 APBA3 ARHGAP33 ASAP3 ATP6V0A1 ATRX BAHCC1 BBIP1 BMP2 BTD BTN3A2 C1orf56 CA5BP1 CACNA1I CALY CAND1 CARMIL1 CASP1 CBLB CCL17
CD44 CDC14B CDKN2A CHD8 CHMP1B CILP CNOT6 CNOT7 CNPY2 COCH CROCCP3 CTSS CYP1A2 CYP2A7 CYP2A7P1 DGUOK DICER1 DNPH1 EAF2 ENPP1 ERLIN1 FAM149B1 FBLN2 GNG5 GSTM1
GTF2E1 HUS1 IER3IP1 IGF2R IGFALS IGFBP2 IL22RA1 IL27RA ITGB3 ITIH4 KLK13 KNL1 KNOP1 MFNG MMP1 MPP3 MTCL1 NPFFR1 NPR2 NPY NR2F6 NR3C1 NR3C2 NRP1 PDIA6
PNLIPRP2 POU2F2 PPAN PRDM5 PRDM9 PRKG1 PRPF18 PTMA PTPRC RPAIN SH3BP5 ST3GAL6 TCF12 TCF3 UTP14A WFDC8 ZBTB24

Down-regulated or lower (123):
AK2, ANKRD36BP2, ANO2, ANXA5, AP3S2, AQP1, ARF1, ARIH2, ARL1, ARSL, ASMTL-AS1, ASPHD1, ATP2C1, ATXN7L1, BCL10, BHLHE40, BLOC1S1, BMS1, BSPRY, C3, CASKIN2, CBR3, CCHCR1, CD84, CDC14A,
CDH1, CEP83, CHIC2, CLN5, CLPTM1, COL9A2, CPOX, CRB1, CRYZ, CRYZL1, CTSD, CYB561, CYLD, CYP27B1, DAP, DCAF8, DCLK2, DNAJC4, DNAJC6, DPYD, DYNLL1, EDA2R, EED, ELF5, EMG1,
EML3, ERC2, EXTL3, FAM222B, FAT1, FBXW2, FEZ2, FKBP1A, FKBP4, FOXC2, GFER, GGCX, GGTLC2, GNL3L, GNPDA1, GOSR1, GPHN, GPX7, HABP4, HAND2, HCCS, HESX1, HFE, HK1, HLTF,
HOXA10, HOXD10, HS3ST1, HTATSF1, ICAM3, JADE2, JMJD6, KLHL21, LHX1, LIPA, LSM14A, MAMLD1, METRN, PARP1, PAX8, PCM1, PLEKHH3, PLSCR2, PLXDC1, PLXNA1, PRB1, PSMD2, PTGDR, PUM2, RECK,
REEP4, RFPL2, RFX5, RGS5, RPL18, SESN1, SFN, SGCB, SIKE1, SLC22A1, SLC25A14, SLC29A1, SLC38A7, SLC3A2, SOD2, SOX11, SPN, SPPL2B, SSTR3, STAT5B, UBE3C, WASHC4, ZNF586
